Organism: Homo sapiens
Source: Enrichr library LINCS L1000 Chem Pert
Set type: genes differentially expressed after treatment with a drug or compound
Resource: https://clue.io/

Up-regulated or higher (136):
AASS, ABR, ACAA2, AKAP13, AKIRIN2-AS1, AKR1A1, AMDHD2, ANAPC5, ANXA2P1, ANXA2P2, ARHGAP19, ARHGAP33, ARHGAP35, ARIH1, ATN1, ATP2A3, BMP10, BRD3OS, C11orf71, C1orf35, CAPRIN1, CASKIN2, CCDC59, CCNC, CD163,
CD44, CEP104, CHML, CLIP1, CMPK1, COCH, COIL, COPS7B, COPZ1, COPZ2, CTRB2, CTSB, CYLD, CYP51A1, DDX28, DLD, DLEC1, DMWD, DTL, DTNA, EI24, EP300, EPOR, ESR1, EXOSC4,
FAM234B, FBXL12, FBXO9, FKBP1A, FOXC2, GABBR2, GRIN1, H2BC8, HAVCR1, HSPG2, HSPH1, HUS1, IFT122, IGHM, ITCH, JPT2, KLHL21, KPNB1, LRP3, LSM14A, MAP2K2, MARS1, MEIS3P1, MELK, MIS18A,
MPP3, MRPS2, MT1G, MTMR7, NABP1, NBR1, NCR3, NEU2, NPEPL1, NPM1, NPR2, NRG1, NRXN2, NRXN3, NTRK2, OGT, OSM, PAGR1, PARP2, PDS5A, PHGDH, PKP3, PLK1, PLSCR2, PLXNB2,
POU4F2, PPP1R14B, PPP2R5D, PPP6R1, PRCP, PRNP, PTK2B, REEP4, RPA1, RREB1, SLC19A4P, SLC29A1, SYNRG, TADA3, TBC1D1, TCP11L1, TJAP1, TM4SF1, TMPRSS3, TPI1, UGT8, XPNPEP2, ZNF10, ZNF365, ZNF783,
ZNF787, ZNF79, ZNHIT2, ZNHIT3, ZNHIT6, ZSCAN5A, ZSWIM1, ZWILCH, ZWINT, ZXDB, ZXDC

Down-regulated or lower (72):
- TBC1D31 (TBC1 domain family member 31)
- CIAO1 (cytosolic iron-sulfur assembly component 1)
- KIF20A (kinesin family member 20A)
- ATP11B (ATPase phospholipid transporting 11B (putative))
- DKFZP547G183
- C2 (complement C2)
- OXA1L (OXA1L mitochondrial inner membrane insertase)
- CA4 (carbonic anhydrase 4)
- ICAM3 (intercellular adhesion molecule 3)
- RTN2 (reticulon 2)
- ASB4 (ankyrin repeat and SOCS box containing 4)
- AP1M2 (adaptor related protein complex 1 subunit mu 2)
- APOC4 (apolipoprotein C4)
- DEPDC5 (DEP domain containing 5, GATOR1 subcomplex subunit)
- SMNDC1 (survival motor neuron domain containing 1)
- ERG28 (ergosterol biosynthesis 28 homolog)
- NGRN (neugrin, neurite outgrowth associated)
- DST (dystonin)
- HERC6 (HECT and RLD domain containing E3 ubiquitin protein ligase family member 6)
- MBNL1 (muscleblind like splicing regulator 1)
- BRCA2 (BRCA2 DNA repair associated)
- ENDOU (endonuclease, poly(U) specific)
- TRAM1 (translocation associated membrane protein 1)
- HSD17B11 (hydroxysteroid 17-beta dehydrogenase 11)
- ZNF451 (zinc finger protein 451)
- COMT (catechol-O-methyltransferase)
- GPX1 (glutathione peroxidase 1)
- BTF3P11 (basic transcription factor 3 pseudogene 11)
- ITIH4 (inter-alpha-trypsin inhibitor heavy chain 4)
- ASH1L (ASH1 like histone lysine methyltransferase)
- RAB27A (RAB27A, member RAS oncogene family)
- XBP1 (X-box binding protein 1)
- ANG (angiogenin)
- ABCG1 (ATP binding cassette subfamily G member 1)
- SMARCC1 (SWI/SNF related BAF chromatin remodeling complex subunit C1)
- GNAT1 (G protein subunit alpha transducin 1)
- DIAPH1 (diaphanous related formin 1)
- ASGR2 (asialoglycoprotein receptor 2)
- HDAC6 (histone deacetylase 6)
- ATRX (ATRX chromatin remodeler)
- BNIP3L (BCL2 interacting protein 3 like)
- CASP6 (caspase 6)
- COG7 (component of oligomeric golgi complex 7)
- HS3ST1 (heparan sulfate-glucosamine 3-sulfotransferase 1)
- SLC25A46 (solute carrier family 25 member 46)
- CLCN7 (Cl-/H+ antiporter 7)
- RBMS1 (RNA binding motif single stranded interacting protein 1)
- ATP2A3 (ATPase sarcoplasmic/endoplasmic reticulum Ca2+ transporting 3)
- PLPP1 (phospholipid phosphatase 1)
- ABCF3 (ATP binding cassette subfamily F member 3)
- ARL6IP4 (ARF like GTPase 6 interacting protein 4)
- CDK2 (cyclin dependent kinase 2)
- EML3 (EMAP like 3)
- CASP3 (caspase 3)
- SCP2 (sterol carrier protein 2)
- CST6 (cystatin E/M)
- IKBKE (inhibitor of nuclear factor kappa B kinase subunit epsilon)
- DSG2 (desmoglein 2)
- PTK2 (protein tyrosine kinase 2)
- DAG1 (dystroglycan 1)
- HCG4B (HLA complex group 4B)
- CENPC (centromere protein C)
- GATA3 (GATA binding protein 3)
- ACOT7 (acyl-CoA thioesterase 7)
- PDS5B (PDS5 cohesin associated factor B)
- CCL5 (C-C motif chemokine ligand 5)
- AHR (aryl hydrocarbon receptor)
- HLA-DPA1 (major histocompatibility complex, class II, DP alpha 1)
- FMO2 (flavin containing dimethylaniline monoxygenase 2)
- CAPG (capping actin protein, gelsolin like)
- ACSL1 (acyl-CoA synthetase long chain family member 1)
- GALR3 (galanin receptor 3)

Set: CPC006 PL21 6H-parthenolide-20.0
